Organism: Homo sapiens
Source: Enrichr library Sciplex Drug Perturbation Signatures 2025
Set type: genes differentially expressed after treatment with a drug or compound
Resource: https://jaspar.elixir.no/

Up-regulated or higher (498):
ABHD3, ACBD3, ACSS2, ACTN4, ADAM10, ADAR, ADD1, ADGRB3, ADGRV1, ADSS2, AFG2A, AIFM2, AKAP8L, ALDH1A2, ANGPT1, ANK1, ANK3, ANKFY1, ANKLE2, ANKRD12, ANKRD26, ANKRD27, ANKRD28, ANXA2, APBA2,
API5, APTX, AREG, ARHGAP11B, ARHGAP24, ARHGAP35, ARHGAP6, ARHGEF11, ARTN, ASCC3, ASH1L, ASPH, ASXL2, ATF7IP2, ATP1A4, ATP5F1B, ATP6V0B, ATP9B, ATXN3, ATXN7, ATXN7L1, BABAM2, BAG3, BBLN, BBS4,
BBX, BCAS3, BCL2L13, BSG, BTK, BUB1, CAMTA1, CAPZA1, CBFA2T3, CBFB, CCDC14, CCNY, CCSER2, CD46, CDC42BPA, CDC73, CENPF, CENPP, CEP170, CEP350, CEP57, CEP85, CFAP251, CFDP1, CHCHD2,
CHD7, CHD8, CHIC2, CIRSR, CIZ1, CLCN6, CLEC16A, CLSPN, CLTCL1, CMC4, CNOT2, CNOT4, CNTNAP2, COLGALT2, COP1, COPB2, COPG2, CPED1, CRBN, CREBBP, CSMD1, CSTPP1, CTCFL, CTDSPL2, CTSD,
CYB561A3, CYCS, DCAF6, DCTN5, DDX39A, DDX5, DDX6, DECR1, DENND4C, DGCR2, DHCR7, DHDDS, DHX16, DHX38, DLC1, DLGAP3, DNAJC1, DNAJC6, DSCAM, DSN1, DST, DYNC2I1, DYRK1A, E2F3, EGLN1,
EIF2AK1, ELAPOR2, ELF2, ELP4, EML4, ENO1, ENOSF1, EP300, EPB41, ERBIN, ETFA, ETNK1, EXOC1, EXOC4, EXOC6, EZR, FAF1, FAM13A, FAM13B, FANCI, FARP2, FAU, FBXL20, FDPS, FNBP1,
FTL, GALNT12, GATAD2B, GATD1, GBE1, GCC2, GDF15, GGA2, GNAQ, GOLGA1, GOLGB1, GOLM2, GOPC, GPC5, GSE1, GSTCD, HDDC2, HDGF, HEPH, HERC4, HIPK2, HM13, HMGA1, HNRNPD, HSBP1,
HSP90AA1, HSP90AB1, HUWE1, IARS1, IBTK, ICE1, IDE, IGF1R, IGF2BP1, ILF3, ILRUN, IMMP2L, IMPDH1, INTS4, INTS9, IQGAP2, IST1, ITCH, ITFG1, KATNIP, KAZN, KCNH8, KCNN4, KIF13A, KIF13B,
KIF1B, KIF20B, KIF2A, KIF2C, KIF5B, KLHDC10, KLHL22, KMT5B, KPNA6, KRT18, LAMP2, LARP1, LATS1, LDB2, LDHA, LIMD1, LIN9, LONP2, LOXL2, LRIF1, LRRC41, LRRC58, LRRC8B, LYPLAL1, LYRM4,
LYZ, MACF1, MACO1, MAP4K3, MAPK1, MAPK8, MBD4, MBNL1, MCFD2, MECR, MED13, MED13L, MED14, MEF2A, METTL8, MFGE8, MFSD2B, MICAL3, MIMS2, MINDY2, MPG, MSR1, MTF2, MTHFD1L, MTHFR,
MYO9A, NBR1, NCALD, NCAM2, NCAPD3, NCAPG, NCOA1, NCOA6, NECTIN2, NEDD4L, NEK7, NF1, NFIB, NIPSNAP2, NKTR, NLRP1, NMNAT1, NOL10, NPLOC4, NR2C1, NUCB1, NUCKS1, NUDT3, NUP214, ODR4,
ORAI2, P2RX1, P4HA1, PALB2, PARD3B, PARD6B, PCDH9, PCDHB16, PCNT, PDIA3, PDPK1, PDS5A, PEX14, PFKFB4, PFKP, PGM2L1, PGPEP1, PGRMC2, PHGDH, PHKB, PHTF2, PI4KA, PIGK, PITPNA, PKM,
PKN1, PLCB1, PLEKHM2, PMM2, PNKD, POLA1, POLR3A, POTEF, PPA2, PPIL4, PPP1R12A, PPP1R12B, PPP2R2A, PPP2R5C, PPP3CC, PRAME, PRP4K, PRR11, PRRC2B, PSMA2, PSME3IP1, PTBP1, PTBP3, PTH2R, PTP4A2,
PUS7, PXMP2, QPRT, RAB11FIP1, RAB3GAP1, RABEP1, RAD18, RAD51B, RAN, RARS1, RCL1, RCSD1, RERE, RERG, REV3L, RHAG, RHBDD2, RHCE, RHPN2, RNF111, RNF138, RNF169, RNF213, RNF41, RO60,
ROCK1, RPAP3, RPL13A, RPL3, RPL31, RPL35, RPL38, RPL4, RPLP1, RPRD1A, RPS11, RPS14, RPS17, RPS18, RPS6, RRM1, RRP36, RSRP1, RSU1, RUNX1, SARS2, SASH1, SBNO1, SCD, SCG3,
SCN9A, SEC23A, SEC31A, SEM1, SEPTIN7, SERBP1, SERP1, SET, SF3A3, SF3B1, SFT2D2, SH3D19, SLC19A1, SLC25A17, SLC25A25, SLC2A3, SLC35F3, SLC38A2, SLC38A9, SLC39A11, SLC3A2, SLC5A6, SLC7A11, SLCO2B1, SMAP1,
SMC4, SMURF2, SMYD3, SNRPD2, SON, SORT1, SPC25, SPECC1, SPG7, SPIDR, SPPL2A, SQSTM1, SREBF2, SRPK1, SRPK2, SRRM2, ST8SIA6, STIP1, STMN1, STXBP5, SULF2, SYCP2L, TADA2A, TAPBP, TBCA,
TBL1X, TCF25, TFB2M, TFPI, THOC2, THSD4, TJP1, TM9SF4, TMED10, TMED8, TMEM116, TMEM165, TMEM263, TMEM44, TMEM50A, TMEM63A, TNFRSF1B, TNRC6A, TOP2B, TPX2, TRAPPC10, TRIM56, TRPM3, TSC22D4, TTC17,
TTC3, TTC9C, TUBGCP4, TUG1, TXNDC12, TXNIP, UBA52, UBE2H, UBTF, UBXN4, UGGT2, UHRF2, USP20, USP34, USP54, USP9X, VIM, VOPP1, VPS13D, VPS54, WASHC4, WASL, WRN, WT1, WTAP,
XPC, XRCC2, XRRA1, YTHDC1, YWHAZ, ZBTB20, ZC3H13, ZDHHC17, ZFP36L1, ZFPM1, ZFYVE28, ZMPSTE24, ZNF280B, ZNF346, ZNF397, ZNF398, ZNF445, ZNF623, ZNF638, ZNF644, ZNF765, ZZEF1, ZZZ3

Down-regulated or lower (499):
RPL15, GTF2F1, CCDC137, RPAP2, DSG2, FCHO1, SIK3, WWOX, ANTXR2, PIK3C2A, RBM15, RFX7, GYS1, PTGES2, HBG1, TENM1, PCSK7, ABCA7, MYO1D, CMSS1, COG5, DOCK9, MIPOL1, LYN, AP3B1,
PICALM, MAP3K5, B4GALT2, NAV1, RASSF3, ZCCHC14, MECP2, ELMOD3, SOS1, AAK1, STT3B, SP3, CCAR1, ZFPM2, XPO1, PPP6R2, CAPRIN1, GOSR1, ELOF1, SNX14, NT5DC1, SPRED2, KIAA1958, EIF3M, EZH2,
ADAMTS3, MAPK14, MAP4, NUMB, SAMD4A, RNGTT, SSR3, ESYT1, PRRC2A, CUX1, COMT, RSBN1L, DLGAP5, PIP4K2A, PAN3, CORO2A, ADGRE2, CCT6A, HERC1, LARP1B, ZNF804A, CDC27, ZNRF3, ZC3H8, AP2B1,
IGF2BP3, KHSRP, BMP2K, OGDH, AURKA, DTNBP1, LUC7L, TAOK1, ZNF106, AVL9, CCDC57, ARL15, RCC2, ANKRD23, ANKRD17, KSR1, KDM4B, MRPL13, EXOSC10, IFT25, ZDHHC14, UBR1, INVS, ECE1, TSPAN5,
SETD5, BZW2, B4GALT5, MRTO4, PRPF40A, LPIN2, RBM6, CHMP4B, GMDS, NLK, MTDH, COMMD10, NFATC2IP, PPP1R9B, SMARCA2, PIAS1, MAD1L1, RPL30, DNM2, RFC2, UPF3B, HBS1L, IPO7, ROCK2, PHF20,
ACTR3B, GRB2, USP49, PKN2, BPTF, SMAD3, FANCD2, XRCC5, GOLPH3L, KMT2C, GFOD1, MCCC1, HP1BP3, LRBA, MARCHF6, GSTK1, DENND1A, PPM1G, RNF4, UBAC2, XPO5, ADAM17, FUS, FOXK2, SERF2,
EFR3A, LRRFIP1, LARP4B, EIF4E, GMPR, GRAP2, NMU, SLC1A5, ATG5, RBBP8, CRADD, BDP1, NDUFS4, TNPO3, MEIOB, GCLM, SLC31A1, PCLAF, YWHAG, CDK17, AGK, GSPT1, CNKSR3, SCFD1, SCAF8,
PPIB, SKIC3, ZNF142, FBXO11, ABL2, DMXL2, LARS1, TMEM87A, ZCCHC7, LARP4, PIP5K1B, ERP44, SMG1, TMEM131L, HLA-E, MICU1, HSPA5, SMC6, DIP2B, METAP1, ST6GAL1, PRKAR2A, PLCL1, DTL, BUD23,
CSE1L, CDC45, RBM14-RBM4, GABRE, FBXO5, UBR5, SSBP3, MSH2, SIK2, SELENOF, METTL16, SLC6A6, WWC2, RNF216, ZNF207, NCKAP1, RBBP4, HBG2, SMARCC1, ERI3, SAPCD2, CLIC4, FAT1, ABHD2, TNPO1,
MCAM, LRRFIP2, SAR1B, ST7L, NPAT, TMBIM6, SPATS2, CERS6, PRKCSH, ZNF609, WBP1L, NASP, MED27, POLR1B, DDX56, EEA1, SLC35F2, VMP1, GLE1, FLNC, RPL11, MAGI3, SLC20A2, TRPC4AP, TAF15,
ZYG11A, PKP4, MYLIP, SUSD1, MTR, TRIM27, RCOR1, ABL1, VTI1A, METTL2B, KIF15, TCF12, RHEB, SRMS, SLC35D4, KDM3B, DSTYK, ACACA, DNAJC11, LCOR, SNX6, RNASE1, KPNA2, NAA25, HBZ,
ANKIB1, EIF4G3, LIN28B, CSNK2A2, IQCB1, ABHD12, HS2ST1, TNRC6B, LMAN1, NAA15, SUMF1, SUSD6, BAZ1B, SERPINA2, COX7C, YWHAE, CRK, SETD2, NUP205, ZFAND3, POLA2, FBXW11, CDC37, SEC13, SYNJ2,
FBXO22, CUL1, RAP1B, AFTPH, PHB2, KRIT1, ESF1, TSC22D2, FER, N4BP2L2, RC3H1, OST4, JMJD1C, SLC7A5, RTN4, CDK12, TOX4, FLNA, CHD9, PRKCA, USP14, NSMCE2, CSPP1, SCLT1, RALGAPB,
NFATC3, SUGP2, TRPM7, KCNAB2, FKBP5, AFMID, TLN1, AHDC1, LDHB, SLC29A2, TBC1D22A, NFAT5, ATP13A3, ATAD3A, PRKDC, FUBP1, ITGA2B, BCCIP, KRT8, SMCHD1, LYRM7, RNF157, MBOAT7, DYNC1LI2, FCHSD2,
TFCP2, GLO1, DPP8, TNFRSF10A, TES, MUSK, RREB1, YARS1, CENPC, NSD1, MND1, MYB, PPIP5K2, MAML2, TBC1D4, IMMT, ETV6, DLG1, PRKCI, NDUFS1, SPTLC2, CLASP2, VPS35, TRAPPC8, TRIT1,
CASS4, SAFB, AP2S1, YES1, NIPBL, ARL6IP6, GART, STAG2, USP48, TAF3, AHCTF1, UBE2L3, DNMT3B, RBL2, ESYT2, SEC24A, MYO3B, GRIPAP1, TOMM70, TEX2, SLMAP, SDF2, CHD1, NFE2, BAZ1A,
KDM5B, MTOR, AKAP8, GALNT1, POU6F2, SPG11, VPS45, TPGS2, SCAI, SMPD4, CDR2, AOPEP, PCCA, AK1, PSMA5, PDZD8, VASP, RHOH, PLIN4, MAML1, GMCL1, KIAA0319L, PRRC2C, HNRNPU, ZSCAN5A,
USP15, ADCY7, AFF1, ARHGAP15, RBFOX2, PMS1, TPR, TRIM66, FZR1, MYO19, DNAJC17, TRAPPC11, DCHS2, NUP210, ST3GAL2, MRPS27, CPEB1, HADHA, JARID2, TAF2, USP24, NDUFAB1, MKNK2, GIGYF2, AGAP1,
ZNF611, TRAK1, EIF2B3, ANO10, PPM1E, HIRA, ANP32B, KCNK1, VAPA, SLC11A2, CTBP2, MVD, PYDC1, ZDHHC3, DDX46, NDUFA10, NVL, PXDN, WWP1, PRR14L, GALNT2, TRAPPC9, PRKCB, RFX3, G3BP1,
BIRC6, TMEM164, ARB2A, MAST2, VCF1, BRAF, PPM1D, SMG9, TOP1, FAM20B, CTCF, RBM10, CCDC88A, CREB3L2, MFN2, AHNAK, TET1, SIPA1L1, DNAJC5, ACOX1, STON2, RSRC1, NR6A1, TIMP1

Gene list: K562 AMINOGLUTETHIMIDE 10NM 24H
